# MK-3903_SW480

Organism: Homo sapiens
Source: Harmonizome dataset Tahoe Therapeutics Tahoe 100M Perturbation Atlas
Set type: drug perturbation
Association: gene-drug perturbation associations by differential expression of gene following drug perturbation
Measurement: gene expression by RNA-seq

MK-3903 perturbation in SW480 cell line (Tahoe Therapeutics)

Increased expression (100):
- HSP90AA1 (heat shock protein 90 alpha family class A member 1)
- PTMA (prothymosin alpha)
- VIM (vimentin)
- TPT1 (tumor protein, translationally-controlled 1)
- RPS8 (ribosomal protein S8)
- ASPH (aspartate beta-hydroxylase)
- HSP90AB1 (heat shock protein 90 alpha family class B member 1)
- NFAT5 (nuclear factor of activated T cells 5)
- SLC5A3 (solute carrier family 5 member 3)
- HSPD1 (heat shock protein family D (Hsp60) member 1)
- CCND1 (cyclin D1)
- RPL35A (ribosomal protein L35a)
- CDK6 (cyclin dependent kinase 6)
- AKAP12 (A-kinase anchoring protein 12)
- FTL (ferritin light chain)
- RPS12 (ribosomal protein S12)
- MT2A (metallothionein 2A)
- RPL23 (ribosomal protein L23)
- RPS6 (ribosomal protein S6)
- INTS6 (integrator complex subunit 6)
- ANXA2 (annexin A2)
- HSPH1 (heat shock protein family H (Hsp110) member 1)
- RPS19 (ribosomal protein S19)
- RPL37A (ribosomal protein L37a)
- RPS17 (ribosomal protein S17)
- SQSTM1 (sequestosome 1)
- SERINC5 (serine incorporator 5)
- ENO1 (enolase 1)
- TBC1D8 (TBC1 domain family member 8)
- RPL31 (ribosomal protein L31)
- RPL12 (ribosomal protein L12)
- TMSB10 (thymosin beta 10)
- RPL4 (ribosomal protein L4)
- YBX1 (Y-box binding protein 1)
- RPL19 (ribosomal protein L19)
- RPS25 (ribosomal protein S25)
- RPS23 (ribosomal protein S23)
- CD44 (CD44 molecule (IN blood group))
- RPLP1 (ribosomal protein lateral stalk subunit P1)
- WWOX (WW domain containing oxidoreductase)
- VCL (vinculin)
- DNAJC5 (DnaJ heat shock protein family (Hsp40) member C5)
- RPS13 (ribosomal protein S13)
- IMMP2L (inner mitochondrial membrane peptidase subunit 2)
- SLC38A2 (solute carrier family 38 member 2)
- LOC102724023 (glutamine amidotransferase class 1 domain containing 3B)
- PPP1R15A (protein phosphatase 1 regulatory subunit 15A)
- ZFP36L1 (ZFP36 like 1 zinc finger CCCH-type)
- EEF1A1 (eukaryotic translation elongation factor 1 alpha 1)
- FTH1 (ferritin heavy chain 1)
- HSPA8 (heat shock protein family A (Hsp70) member 8)
- RPL26 (ribosomal protein L26)
- FRMD5 (FERM domain containing 5)
- MRPS6 (mitochondrial ribosomal protein S6)
- RPS27A (ribosomal protein S27a)
- RACK1 (receptor for activated C kinase 1)
- GULP1 (GULP PTB domain containing engulfment adaptor 1)
- RPS14 (ribosomal protein S14)
- SPATA13 (spermatogenesis associated 13)
- RPL34 (ribosomal protein L34)
- DNAJA1 (DnaJ heat shock protein family (Hsp40) member A1)
- B2M (beta-2-microglobulin)
- RPS3 (ribosomal protein S3)
- HSPA5 (heat shock protein family A (Hsp70) member 5)
- SDC4 (syndecan 4)
- IPO7 (importin 7)
- EGFR (epidermal growth factor receptor)
- ATP1B3 (ATPase Na+/K+ transporting subunit beta 3)
- LDHA (lactate dehydrogenase A)
- LIMS1 (LIM zinc finger domain containing 1)
- TPM4 (tropomyosin 4)
- CANX (calnexin)
- BACE2 (beta-secretase 2)
- RPL37 (ribosomal protein L37)
- CCT6A (chaperonin containing TCP1 subunit 6A)
- PA2G4 (proliferation-associated 2G4)
- SAMD4A (sterile alpha motif domain containing 4A)
- RPS5 (ribosomal protein S5)
- RPL35 (ribosomal protein L35)
- CCT5 (chaperonin containing TCP1 subunit 5)
- TMSB4X (thymosin beta 4 X-linked)
- RPL5 (ribosomal protein L5)
- GOLGB1 (golgin B1)
- LRRFIP1 (LRR binding FLII interacting protein 1)
- EXT1 (exostosin glycosyltransferase 1)
- PTPRK (protein tyrosine phosphatase receptor type K)
- RPS16 (ribosomal protein S16)
- ZSWIM6 (zinc finger SWIM-type containing 6)
- MYOF (myoferlin)
- FHIT (fragile histidine triad diadenosine triphosphatase)
- RABGEF1 (RAB guanine nucleotide exchange factor 1)
- COBL (cordon-bleu WH2 repeat protein)
- ACTG1 (actin gamma 1)
- IGFBP3 (insulin like growth factor binding protein 3)
- LRMDA (leucine rich melanocyte differentiation associated)
- RPL11 (ribosomal protein L11)
- EZR (ezrin)
- FNIP1 (folliculin interacting protein 1)
- GSPT1 (G1 to S phase transition 1)
- RPL36 (ribosomal protein L36)

Decreased expression (100):
- NKD1 (NKD inhibitor of Wnt signaling pathway 1)
- ROBO1 (roundabout guidance receptor 1)
- RBM39 (RNA binding motif protein 39)
- PROX1 (prospero homeobox 1)
- ITPR2 (inositol 1,4,5-trisphosphate receptor type 2)
- RUNX1 (RUNX family transcription factor 1)
- ARHGEF12 (Rho guanine nucleotide exchange factor 12)
- LUC7L3 (LUC7 like 3 pre-mRNA splicing factor)
- ANLN (anillin, actin binding protein)
- OXR1 (oxidation resistance 1)
- DIAPH3 (diaphanous related formin 3)
- ATXN1 (ataxin 1)
- OGA (O-GlcNAcase)
- ETNK1 (ethanolamine kinase 1)
- BRWD3 (bromodomain and WD repeat domain containing 3)
- HDAC4 (histone deacetylase 4)
- VGLL4 (vestigial like family member 4)
- KMT2C (lysine methyltransferase 2C)
- SPRED2 (sprouty related EVH1 domain containing 2)
- LRCH1 (leucine rich repeats and calponin homology domain containing 1)
- SBF2 (SET binding factor 2)
- CEMIP2 (cell migration inducing hyaluronidase 2)
- XPO1 (exportin 1)
- THOC2 (THO complex subunit 2)
- ESYT2 (extended synaptotagmin 2)
- WDFY2 (WD repeat and FYVE domain containing 2)
- ABHD2 (abhydrolase domain containing 2, acylglycerol lipase)
- USP34 (ubiquitin specific peptidase 34)
- NKTR (natural killer cell triggering receptor)
- AOPEP (aminopeptidase O (putative))
- CD46 (CD46 molecule)
- ZMYM2 (zinc finger MYM-type containing 2)
- SETD5 (SET domain containing 5)
- SNTB1 (syntrophin beta 1)
- BCL2L1 (BCL2 like 1)
- POLR2A (RNA polymerase II subunit A)
- ARGLU1 (arginine and glutamate rich 1)
- PCBP2 (poly(rC) binding protein 2)
- SLC2A3 (solute carrier family 2 member 3)
- GARS1 (glycyl-tRNA synthetase 1)
- KIZ (kizuna centrosomal protein)
- RBM26 (RNA binding motif protein 26)
- RASSF6 (Ras association domain family member 6)
- TRA2B (transformer 2 beta homolog)
- RERE (arginine-glutamic acid dipeptide repeats)
- OGT (O-linked N-acetylglucosamine (GlcNAc) transferase)
- MKI67 (marker of proliferation Ki-67)
- PTPN14 (protein tyrosine phosphatase non-receptor type 14)
- MIS18BP1 (MIS18 binding protein 1)
- UBA6 (ubiquitin like modifier activating enzyme 6)
- CDK8 (cyclin dependent kinase 8)
- ZNF292 (zinc finger protein 292)
- CCDC82 (coiled-coil domain containing 82)
- SEMA3A (semaphorin 3A)
- NFATC3 (nuclear factor of activated T cells 3)
- TNS4 (tensin 4)
- GLG1 (golgi glycoprotein 1)
- RICTOR (RPTOR independent companion of MTOR complex 2)
- RNF43 (ring finger protein 43)
- PCCA (propionyl-CoA carboxylase subunit alpha)
- TBC1D22A (TBC1 domain family member 22A)
- PPFIBP1 (PPFIB scaffold protein 1)
- FYN (FYN proto-oncogene, Src family tyrosine kinase)
- MARCHF6 (membrane associated ring-CH-type finger 6)
- CEP95 (centrosomal protein 95)
- YEATS2 (YEATS domain containing 2)
- NF1 (neurofibromin 1)
- ZFAND3 (zinc finger AN1-type containing 3)
- BIRC6 (baculoviral IAP repeat containing 6)
- ITGB1 (integrin subunit beta 1)
- PDE8A (phosphodiesterase 8A)
- MNAT1 (MNAT1 component of CDK activating kinase)
- KDM7A (lysine demethylase 7A)
- PAFAH1B1 (platelet activating factor acetylhydrolase 1b regulatory subunit 1)
- TGFBR2 (transforming growth factor beta receptor 2)
- POLA1 (DNA polymerase alpha 1, catalytic subunit)
- MORF4L2 (mortality factor 4 like 2)
- MYH9 (myosin heavy chain 9)
- CEP192 (centrosomal protein 192)
- ZDHHC20 (zDHHC palmitoyltransferase 20)
- EFNB2 (ephrin B2)
- UTRN (utrophin)
- HELZ (helicase with zinc finger)
- MGAT5 (alpha-1,6-mannosylglycoprotein 6-beta-N-acetylglucosaminyltransferase)
- KMT2E (lysine methyltransferase 2E (inactive))
- ZFC3H1 (zinc finger C3H1-type containing)
- TAF1D (TATA-box binding protein associated factor, RNA polymerase I subunit D)
- STAG2 (STAG2 cohesin complex component)
- PCM1 (pericentriolar material 1)
- FANCL (FA complementation group L)
- CTNNB1 (catenin beta 1)
- ACTN4 (actinin alpha 4)
- PTEN (phosphatase and tensin homolog)
- JMJD1C (jumonji domain containing 1C)
- TRPC4AP (transient receptor potential cation channel subfamily C member 4 associated protein)
- PHF21A (PHD finger protein 21A)
- PPP2R2A (protein phosphatase 2 regulatory subunit Balpha)
- ASNS (asparagine synthetase (glutamine-hydrolyzing))
- NUP58 (nucleoporin 58)
- RPS2 (ribosomal protein S2)
